KCNJ14
Homo sapiens, Harmonizome dataset LINCS L1000 CMAP CRISPR Knockout Consensus Signatures

potassium inwardly rectifying channel subfamily J member 14 (NCBI Entrez Gene Database, 3770)

Link: https://ncbi.nlm.nih.gov/gene/3770
Set type: gene perturbation
Association: gene-gene associations by differential expression of gene A following perturbation of gene B
Measurement: gene expression by L1000 assay

Increased expression (249):
MAGEA3, ZIC1, IKBKE, KRT15, TXNDC9, TNFAIP3, PRDX2, KRT19, ODC1, ROBO1, LGALS13, FGG, CRABP2, ABCC4, SELENBP1, TM4SF1, FOLR1, CHST2, SCG5, MDK, AQP3, LTF, CRABP1, PITX3, TACSTD2,
S100A7, SLC16A6, BCAS3, DLK1, ATP2B4, COL4A5, PLAAT4, UXS1, DUSP2, FZD10, DCLK1, IGFBP4, KRT17, AFP, NAV3, PLCB1, MAGEA12, TRAF4, PKP1, BMI1, LAPTM4B, PIP4K2A, MFAP2, GPM6B, AMDHD2,
SUCO, LPAR1, PRR7, AMMECR1, HOXC10, SLC4A4, CDH1, NPR3, MAD1L1, ATP1A1, NBL1, KRT16, TLCD3A, PTN, LGALS3BP, SOCS3, FOSB, FBLN1, SRPX, IL13RA2, MED13L, IL27RA, FKBP10, SMPD1, CLCN3,
AKR1C2, XCL1, GALNT7, HAS2, NTRK2, SFTPD, FCMR, PDZK1IP1, BEX3, SNAI2, NEFH, MFSD12, RUNX3, MYO6, RND3, CYP4B1, SPINK5, PSMD10, CAVIN3, JARID2, NBAS, SCNN1B, TAX1BP3, CLEC2B, RRAS2,
CD7, PRSS21, RCAN1, ALAS2, CYP1B1, MLF1, IL6ST, PPP1R13B, SOHLH2, IFI16, CDH6, RRBP1, CYCS, GALNT10, P3H4, SPRR2B, CLGN, SLPI, MSMB, ATP6V0E1, G6PD, NSMF, ALDH3B2, KRT14, SERPINA3,
SYNE3, TKTL1, NOTCH2, GBA1LP, CHI3L2, SUPV3L1, NEU1, COL9A2, CHST1, AP1M2, FAT2, KRT5, IL32, P3H2, KIF2C, AK1, TNC, MBL2, CD59, FKBP11, BRD9, WIPF1, GNG12, EGFL6, NFE2L2,
TFAP2C, GALNT1, CAPRIN2, MPV17, MAP3K6, NOTCH2NLA, ERP29, KDELR3, SF3B5, SNHG32, TPST1, ABHD6, ASCC2, GTF2H4, SEL1L3, SPOCK2, EXT1, MLPH, PITPNC1, ABCF3, CH25H, GRIA2, KRT13, AMD1, SCGB1A1,
SRD5A1, SERPINE2, HLTF, ANXA6, LY96, SLIT2, CFB, COPS7A, CST7, WNT5B, B3GAT3, MAGED1, IGFBP2, CTSA, COL9A3, ACP5, BCL11A, LIMCH1, GPC3, TEX10, MAPKAPK5, ARMCX5, PLEKHA4, CALCA, TARP,
PMEL, SEMA4C, GALNT2, RGS16, PLEKHF1, DNAJC12, ADAMTS1, LTBR, STC2, CSRP2, CTSB, FAM86B1, TTC19, PHLDA2, DENND2B, SLC2A1, MTCL1, ATP10D, MARCHF6, COMMD3, NCDN, CHMP7, IL2RG, SERPINH1, MAGEA1,
TRIM37, WNT5A, KRT31, ACP2, SMYD3, SIX1, TAPBP, EPHX3, FAM234B, ATP6V0E2, PCSK1, TOMM34, EIF5B, NAV2, VTCN1, NCBP2, STEAP1, PPP1R2, PAK1IP1, UBE2L6, SCARA3, CKAP4, PRDX6, SLC34A2

Decreased expression (250):
TNNT1 RPS4Y1 CFD CD14 CA2 LYZ CEACAM6 SYBU PLN RNASE1 CD93 DMD AQP9 RGS5 S100P EIF1AY LGALS4 RNF128 OPHN1 SRC PTK2 ALOX5 CXCL10 C7 ZW10
PGAM1 GNE FILIP1L CALD1 KDM5D GATM SHC1 SLC12A2 RAPGEF5 HSD11B1 ADH1B CLC BID SLC31A2 F13A1 HILPDA PCTP DIXDC1 MYO5C GRB7 TNFSF10 FCGR2A CD99 ADIRF CTSS
REG1A KCTD12 CCNB1 CYP3A5 DHFR ENPP2 GATA6 F2R SORBS1 TM4SF4 PLCXD1 PCNA GPX2 PCK1 INSR TSPAN7 ANXA3 RXYLT1 TGFB1I1 CYP4F3 RASA4 CPE SLC39A14 LEFTY1 AREG
MYRF CCND2 TYROBP UGT2B4 RGCC PTGIS TACC1 ZNF395 CCR1 C5AR1 ADAP1 MTHFD1 NCF2 H1-2 FDPS UGT2B15 COQ8A FCER1G MS4A4A ACOT9 MNDA FLT1 LITAF RFC5 RAPGEF4
KLF7 KCNJ8 TIMP3 CRK EREG VASP DAPK1 VDAC1 TNFAIP2 SLC27A2 PCDH9 MAFB FHL1 SLCO4A1 DENND4C AADAC CAMK2N1 CAV1 REG3A GINS1 LST1 FCGR2B PLXNB2 IGFBP5 SPARCL1
DAXX MS4A6A IRS2 LDB3 PCSK5 GRHPR VWF ALDH1A1 MACROH2A1 VSIG4 CYBB SAMD4A EIF2S3 CST1 H1-0 CSF2RB GUSBP3 SLC29A1 FAM13A REG1B AOC3 AKT3 NID1 ANXA4 PHLDA1
KRT81 MBD2 CANT1 FXYD6 NME4 HHEX ABCC3 CALHM2 MCAM MT1G SPINK4 AFM PID1 JCAD TREM1 CLEC11A ADAT1 CYP1A2 DPYSL2 CST3 MAP2K1 RAB11FIP1 TPM4 IFIT1 RTN2
PLD3 MAFG PTGER3 MS4A3 ZBTB38 LECT2 CAV2 CXCL3 RNH1 ZBED1 FOLR2 SCD5 MAPRE2 SMAD4 BIRC3 DHRS9 PILRA MLXIP SAP30 BLNK PRIM1 CDO1 ELP1 AIF1 MX1
PLS1 FABP1 ACAT1 COL15A1 S100A9 TOX3 CXCL11 CDC42SE1 CYP4F2 PKP2 ST3GAL6 NFIB ARPP19 CSF1R RSL24D1 CHKB FOXO1 CCP110 CD86 SRSF1 CHN1 TMBIM1 OAS3 DPP8 FRY
FPR1 AHCY CYP2C8 CHN2 DPT ANXA10 ZNF281 TM6SF1 FCGRT IL17RB ITSN1 SLN CLEC4A RDX ZMIZ1 KLK10 ACTN2 PDK4 AGPAT5 POLE3 EFHD1 CEP68 COLEC11 FBXO21 TMEM176B
